vanoxerine-3240
Homo sapiens, Harmonizome dataset CMAP Signatures of Differentially Expressed Genes for Small Molecules

Set type: small molecule perturbation
Association: gene-small molecule associations by differential expression of gene following small molecule perturbation
Measurement: gene expression by microarray

Increased expression (99):
- ADAM3A (ADAM metallopeptidase domain 3A (pseudogene))
- ADPRM (ADP-ribose/CDP-alcohol diphosphatase, manganese dependent)
- ALDH1L1 (aldehyde dehydrogenase 1 family member L1)
- AREG (amphiregulin)
- ATF3 (activating transcription factor 3)
- BCL3 (BCL3 transcription coactivator)
- BTRC (beta-transducin repeat containing E3 ubiquitin protein ligase)
- CD58 (CD58 molecule)
- CDK6 (cyclin dependent kinase 6)
- CDKL3 (cyclin dependent kinase like 3)
- CHAC1 (ChaC glutathione specific gamma-glutamylcyclotransferase 1)
- CHRNA10 (cholinergic receptor nicotinic alpha 10 subunit)
- CLEC4A (C-type lectin domain family 4 member A)
- COL4A1 (collagen type IV alpha 1 chain)
- DBH (dopamine beta-hydroxylase)
- DDIT3 (DNA damage inducible transcript 3)
- DDIT4 (DNA damage inducible transcript 4)
- DMXL2 (Dmx like 2)
- DNAJB9 (DnaJ heat shock protein family (Hsp40) member B9)
- DUSP1 (dual specificity phosphatase 1)
- DUSP6 (dual specificity phosphatase 6)
- EDN1 (endothelin 1)
- EGR1 (early growth response 1)
- EGR3 (early growth response 3)
- EPHB2 (EPH receptor B2)
- FGB (fibrinogen beta chain)
- FGFR1 (fibroblast growth factor receptor 1)
- FOS (Fos proto-oncogene, AP-1 transcription factor subunit)
- FOXI1 (forkhead box I1)
- GADD45B (growth arrest and DNA damage inducible beta)
- GADD45G (growth arrest and DNA damage inducible gamma)
- GCNT2 (glucosaminyl (N-acetyl) transferase 2 (I blood group))
- GLRA2 (glycine receptor alpha 2)
- GMPR (guanosine monophosphate reductase)
- GRIK2 (glutamate ionotropic receptor kainate type subunit 2)
- GRM1 (glutamate metabotropic receptor 1)
- H2BC11 (H2B clustered histone 11)
- H2BC17 (H2B clustered histone 17)
- H2BC21 (H2B clustered histone 21)
- H2BC8 (H2B clustered histone 8)
- H3C2 (H3 clustered histone 2)
- HERC5 (HECT and RLD domain containing E3 ubiquitin protein ligase 5)
- HEXA-AS1 (HEXA antisense RNA 1)
- HPCAL4 (hippocalcin like 4)
- IER2 (immediate early response 2)
- IFI27 (interferon alpha inducible protein 27)
- IFI6 (interferon alpha inducible protein 6)
- IFIT1 (interferon induced protein with tetratricopeptide repeats 1)
- IFIT2 (interferon induced protein with tetratricopeptide repeats 2)
- IFT54 (intraflagellar transport 54)
- INHBE (inhibin subunit beta E)
- JUN (Jun proto-oncogene, AP-1 transcription factor subunit)
- JUNB (JunB proto-oncogene, AP-1 transcription factor subunit)
- KIF1C (kinesin family member 1C)
- LILRA1 (leukocyte immunoglobulin like receptor A1)
- LLPH (LLP homolog, long-term synaptic facilitation factor)
- LMX1B (LIM homeobox transcription factor 1 beta)
- LOC157562
- LOC51145
- LRP12 (LDL receptor related protein 12)
- MAFF (MAF bZIP transcription factor F)
- MAP2 (microtubule associated protein 2)
- MEGF8 (multiple EGF like domains 8)
- MYC (MYC proto-oncogene, bHLH transcription factor)
- NAALAD2 (N-acetylated alpha-linked acidic dipeptidase 2)
- NPR1 (natriuretic peptide receptor 1)
- NPVF (neuropeptide VF precursor)
- NRG2 (neuregulin 2)
- OASL (2'-5'-oligoadenylate synthetase like)
- OVGP1 (oviductal glycoprotein 1)
- PDE4DIP (phosphodiesterase 4D interacting protein)
- PHEX (phosphate regulating endopeptidase X-linked)
- PMAIP1 (phorbol-12-myristate-13-acetate-induced protein 1)
- PRKAG2 (protein kinase AMP-activated non-catalytic subunit gamma 2)
- PTCRA (pre T cell antigen receptor alpha)
- PTGER3 (prostaglandin E receptor 3)
- RARA (retinoic acid receptor alpha)
- RETN (resistin)
- RND1 (Rho family GTPase 1)
- SCAND2P (SCAN domain containing 2 pseudogene)
- SCUBE3 (signal peptide, CUB domain and EGF like domain containing 3)
- SHFL (shiftless antiviral inhibitor of ribosomal frameshifting)
- SIGLEC6 (sialic acid binding Ig like lectin 6)
- SIGLEC8 (sialic acid binding Ig like lectin 8)
- SLC16A4 (solute carrier family 16 member 4)
- SLC7A11 (solute carrier family 7 member 11)
- SLCO1B1 (solute carrier organic anion transporter family member 1B1)
- SPARCL1 (SPARC like 1)
- SPRY2 (sprouty RTK signaling antagonist 2)
- THAP3 (THAP domain containing 3)
- TMPRSS4 (transmembrane serine protease 4)
- TRIM10 (tripartite motif containing 10)
- VEGFA (vascular endothelial growth factor A)
- WAS (WASP actin nucleation promoting factor)
- WIPI2 (WD repeat domain, phosphoinositide interacting 2)
- ZFP36 (ZFP36 zinc finger CCCH-type)
- ZNF44 (zinc finger protein 44)
- ZNF646 (zinc finger protein 646)
- ZNF750 (zinc finger protein 750)

Decreased expression (99):
PAIP2B THNSL1 KCNQ3 ATP7B CLBA1 TMC5 IPO8 HOXC5 SIGLEC15 THBS3 F8 AFF4 IDI2-AS1 EFNA3 PCDHB8 KDM8 STON1 BMP4 FMO4 DCAF13 TCTA WDCP TFAP4 PARP12 HERC6
OPA3 STX5 GSTA4 MED9 CBLIF LMNB1 RNF121 ZDHHC11 CRYGC MTSS2 SLC67A1-AS FAM131A COL4A5 TDRD1 C1orf115 CACNA1H POLL FKBP10 SLC39A1 CHML PER3 COL9A2 SLC26A2 GPX2 STAB2
LZTS3 USP19 RUNDC3B MUC3B ZNF862 PCDHGB5 GPC3 KLHL28 RAB3IL1 OR2F1 MCC SLC68A1 DNMT3A ITGA10 ITGA3 SSBP3 CD74 RIN1 GEMIN8 TRIM21 WFDC2 LRP2 SERPINA5 CA5BP1 MYO1E
RAD54L2 PHC3 VEGFC RAB23 CEMIP WDR62 GABRB2 LYPD1 EML4 TET3 RFTN1 SLC3A1 SUZ12P1 SRD5A3 FAM186A CNGB3 SYNC NLRX1 CYP2R1 TFDP3 EIF5A2 RNF122 CD82 ZSCAN26
